# RSBN1L

Organism: Homo sapiens
Source: Harmonizome dataset LINCS L1000 CMAP CRISPR Knockout Consensus Signatures
Set type: gene perturbation
Association: gene-gene associations by differential expression of gene A following perturbation of gene B
Measurement: gene expression by L1000 assay

round spermatid basic protein 1-like.  (NCBI Entrez Gene Database, 222194)

Increased expression (250):
TIMM22, PROM1, TIMP3, AQP3, KRT17, KRT14, CXCL8, GNAS, SNAI2, TFPI2, HSPA1A, CLEC3B, GADD45A, GPRC5A, DKK1, RND3, LIMCH1, KRT7, CXCL14, SERPINB2, EMP1, DNMT3A, LY6E, NVL, SWAP70,
TACSTD2, MMP1, S100A2, HTRA1, MGLL, SMAD7, IER5, DYNLL1, AHR, PLXNA1, PEG10, ACKR3, ASS1, PXDC1, TXN, CCNA2, MYO1B, ISG15, LAMB3, HDAC9, LPAR1, IPO13, APOD, CRYAB, CRABP2,
CSRP2, DDX21, CYP26B1, POSTN, SCGB2A1, DSP, CRK, PERP, ZIC1, SOX4, HMOX1, TNFSF10, KRT19, FOXD1, CST6, PLAAT3, KRT5, WSB1, SGK1, MAB21L1, SOWAHC, TGFBR3, SGCE, KLHL24, THBS2,
KCTD12, TRIM29, CYP4B1, RGL1, RAB9A, CCNG2, LITAF, RTN2, AMIGO2, ATP6V1G1, PAPSS2, WASL, CXADR, PLPPR4, LYPLA1, EGFL6, NXN, IFIT1, EFHD1, H2BC5, ARHGAP29, C21orf91, PMAIP1, TP63, FAM13B,
OSBPL3, AGAP1, KDSR, CTSD, PPL, NOTCH1, ATF3, INA, FSCN1, IFI6, H1-2, KLF6, PLEKHM1, JUP, FNDC3B, DDIT3, PTGER4, MAFG, CPM, MBL2, SLC34A2, IGSF3, INHBB, ARMCX3, BTG3,
RGS16, SLPI, EZR, SPINK2, SIKE1, HABP2, RRAGC, ZNF395, CLEC2B, ANGPT1, UPK1B, SCPEP1, MMP7, BCL3, FN1, LMO2, RBMS1, ADORA2B, SCGB2A2, MAFF, SERPINB5, KIT, AMOTL2, PLLP, CD9,
AKR1B1, TUFT1, RIPK4, ADGRF5, NEAT1, ZNF281, RAMP1, GOLT1B, IL6R, PLK2, HOPX, ANXA4, DEGS1, HOXD1, FGF1, MAPK6, MAOA, ZFHX4, FOLR1, CARMIL1, PIK3CA, SLC38A1, ADH1B, ELK3, KLK5,
MAFB, AKR1C2, PDCD6, ZBTB35, SLC20A1, XIC, IL1B, MYC, VTCN1, MEX3C, MN1, GADD45B, HSD17B2, GRAMD2B, CLTB, MMP10, MX2, DST, GAPDH, MCM2, PMP22, PLS3, CHORDC1, BRD2, ADAMTS1,
IGF2BP3, SDC4, MBD2, OAT, FOXF2, EYA2, DENND1B, NT5E, EXT1, PDP1, ANKRD12, ETV5, GRB7, TTC9, DPYSL2, ARID5B, SLIT1, RFTN1, DDA1, PTK2B, RALA, CD58, MIR22HG, DUSP7, YBX1,
LAMP5, FABP4, FBLN2, IFT25, BPIFA1, PPP1R14B, LDHA, DUSP6, MTCH1, PPA1, CCL20, SPINK1, KIAA0040, TSC22D2, HSPA2, VAMP8, PTHLH, EDN1, FTH1, FHL2, CRIM1, LOC105375355, YRDC, G0S2, TSPO

Decreased expression (249):
TFF1, USP7, ALDH1A1, TADA2A, LYZ, TARP, SERPINA1, LEF1, SIRT3, SNCA, MAP3K5, FGF13, MNDA, TFF3, NTS, SLC16A1, PGD, CPVL, CLU, LTF, TM9SF3, PRKCA, CDC20, JCHAIN, CD2,
XK, MYB, PAK1, SMCO4, GALNT7, AGR2, LRIG1, GRIA2, DES, NPTX2, HYOU1, CD40, CHPT1, EIF2AK2, DLK1, ALDH2, GREB1, CPA3, GIMAP4, DHCR7, CXCL12, MARCHF8, SIAH2, CADPS2, MBD1,
ERLIN2, ENO2, ZBTB18, KRT18, HBD, RNASE6, MTMR11, PCP4, ANO10, TAL1, HMGCS2, EIF1AY, CSGALNACT1, SELL, RALB, PDZK1IP1, MS4A3, CD8A, MPP1, CHI3L1, ASNS, PBX1, EPHB2, ALOX5, MRPS16,
KIF1B, SLC25A37, ERAP2, HMBS, IGFBP2, ACP3, GOLM1, HP, CEP15, RNASE2, PSIP1, CETN2, ACSL1, ID1, AHSP, THYN1, GCA, SLC22A4, SLC6A8, LTA4H, IMPA2, ATP8A1, INSIG1, PLN, EPB42,
DLGAP5, TRMT5, OLFM4, PCYOX1L, RARRES1, GZMK, LIPT1, TIMM9, IGFBP5, PRDX2, PIP5K1B, GSAP, AMD1, S100A12, MICAL2, EPHX2, DPYSL3, SERPINE2, ARL4A, FCN1, DIAPH2, NELL2, PCLO, GZMB, SORBS1,
SLC44A4, GIMAP6, SLC46A3, TCEAL2, SLC25A14, PSRC1, FHIT, HGSNAT, TM6SF1, CNN1, GSTT1, C5AR1, ABCC4, EFNB2, ELANE, NPY, NUCKS1, FCGR2A, MMP12, TBL1X, PDGFC, ARID4A, ODC1, GZMA, PCCA,
CXCL9, PAGE4, PER3, DMTN, NBL1, ELOVL6, CHIT1, FECH, ACTB, FCER1G, TMEM187, GLIPR1, PRUNE2, TST, RPA2, HLA-DPA1, GANAB, SLC7A7, CYP1B1, NID1, ALAS2, TMX4, DCAF8, PTPRN2, CD247,
GATM, WT1, EEF1A2, FOCAD, UFSP2, LXN, NHERF1, FCER1A, COQ8A, KDM5D, TAF15, ITK, SPON1, FBXL5, BLVRB, PDZK1, MBOAT2, RBM38, GSTM2, ACTN1, COX15, SELENBP1, SVIL, GIMAP5, TNS1,
LAPTM5, SFRP1, NKX3-1, PSMB9, FGR, MLEC, SORL1, ALDH3A1, NOVA1, CDC42EP3, MRPL20, ASH2L, DNTT, PPP3CB, RPS6KC1, ADGRE1, FAM20B, CLC, KLF1, ANG, PAN2, GSTM1, MAP7, RESF1, ACTC1,
PEX11A, HEPH, IFITM1, PRIM1, JAM3, SUCLG2, CA2, FAM111A, NUSAP1, ACSM3, ATRAID, G6PD, CA9, SLC37A4, ABCB6, IMPDH2, F5, RNASEH2A, SEMA4D, CST7, SLC4A1, ECHDC2, GALNT10, H1-0

Link: https://ncbi.nlm.nih.gov/gene/222194
